CPC018 A375 6H-dorsomorphin dihydrochloride-10.0
Homo sapiens, Enrichr library LINCS L1000 Chem Pert

Set type: genes differentially expressed after treatment with a drug or compound
Resource: https://clue.io/

Up-regulated or higher (92):
ABAT, ABCE1, ACAA2, ADCY2, ADH5, AFF1, ALDH7A1, AMACR, ANKRA2, ANP32A, AP2S1, APMAP, APOE, APOO, ARHGAP35, ASMT, ASRGL1, ATP2B2, ATP6V0A1, AURKA, BAP1, BHLHE40, BRD3OS, CALD1, CALY,
CASKIN2, CCKAR, CCKBR, CCL25, CCNC, CD24, CMPK1, CTSZ, DDX28, DIPK2B, DPF2, DTNB, DYNC1LI2, EDEM3, ELAC2, ERG28, ETV2, FOXN1, FTSJ1, GABRA3, GGCX, GINS3, GRID2, IDH3A, INF2,
ING1, INTS9, IPO7, ITCH, ITGA2B, KIAA0894, LCN2, LHCGR, LOC220594, LSM14A, MAP4K5, MVB12B, NABP1, NALF2, NAP1L1, NEU2, NPR2, NR2E3, NRCAM, NRG1, OR10J1, P2RY2, PAGR1, PGRMC1, PIGF,
POLE2, PPP1R9A, PREPL, PVR, RTN3, SLC27A3, SNCA, STUM, TAF4B, TALDO1, TANC2, THAP1, UBE2C, UBQLN2, VWA7, WASHC3, ZNF329

Down-regulated or lower (60):
ABHD2, ACHE, ADI1, AK2, AKR7A3, AMBN, AOX1, AP1M2, APOBR, ARF1, ARHGAP33, ARHGDIA, BBS4, BMP7, BMP8B, CADM4, CALM1, CAPN10, CAPZB, CCL5, CDC45, CDV3, CGGBP1, CHIC2, CKS2,
CLN3, CLN5, CMKLR1, CPNE6, CPSF7, DNAJC4, DNAJC8, DPY19L2P2, EHMT1, EN2, EPHA3, FAM13A, FAM50A, FGFR3, GAP43, GCAT, GRIN1, HBB, HFE, HNRNPH2, HOXA10, HPRT1, HSPA1A, IL1B, KNOP1,
LYRM1, PCM1, PPP1R17, RPS6KA1, RUVBL1, STAMBP, TFDP1, TRIB1, TSPAN3, VAT1
